Organism: Homo sapiens
Source: Harmonizome dataset LINCS L1000 CMAP CRISPR Knockout Consensus Signatures
Set type: gene perturbation
Association: gene-gene associations by differential expression of gene A following perturbation of gene B
Measurement: gene expression by L1000 assay

Increased expression (250):
HOPX, CP, RPS4Y1, TSPAN7, S100A9, ARG1, HAL, PRR7, DPYSL2, IDE, ANPEP, CFH, CDCA4, LST1, WFDC2, COMMD8, VRK1, RBM3, MS4A6A, AIF1, ADAM28, SORBS3, LPAR1, ENPP2, RNASE1,
LORICRIN, BAALC, FCGRT, POLE2, FGFR1, CMAHP, SCGB2A1, F13A1, PYROXD1, PYCARD, AQP4, GLB1L2, KRT2, IDH2, MT1F, ANXA4, CLDN10, LMO2, TFPI, RAB25, PRKCB, CHN1, RNF138, PTPRZ1, ARPP19,
ASCL1, TUBA4A, ELK3, SPINK5, RPL39L, DHRS9, FERMT1, DLGAP5, FAR2, TSPAN8, GMFB, TYRP1, SFN, SCP2, PID1, CDC42EP4, AMD1, MAD2L1, HOXB6, RHOC, TNNT1, HTATIP2, ENC1, HACD3, CLEC3B,
CPM, SELENOW, TMEM176B, MT1M, BARD1, LCE2B, PRRX1, CCL21, KCTD12, PTPRN2, TPBG, NPM3, DCK, CD300A, GRAMD1C, FKBP1B, SGMS1, KLK10, CSRP3, DDX11, LTF, H2AC25, MT1E, PON2, BEX1,
CAPN1, F12, EREG, NDP, RAB13, GSTP1, TMEM14A, CYP1B1, NCK1, MS4A4A, CHST15, CPVL, ECT2, LGMN, TSPYL5, EMP3, SUB1, PEX2, FAM3C, TCTA, GCA, CANX, VSIG4, AZF1, CLEC7A,
PLTP, CMTM6, TMEM176A, RAMP1, FCGR2B, GARS1, HNMT, MSLN, ANOS1, KLK8, SLURP1, LY6D, MUC16, BPIFA1, CSTA, RAD51AP1, PLCB1, RAD54B, MT3, MCM6, MECOM, ADCY7, SMPDL3A, ANO3, MCTP1,
MCUB, PDGFRA, ARPC5, GATA2, GOLM1, IL7, KRT6A, ANKRD49, HSPA14, SLC30A1, MOXD1, SMYD2, KIF14, RAB11A, KRT1, EFHC2, DCLK1, AKR1C3, ZFP36L2, FBXO5, MT1H, PSRC1, F2RL1, SELENOP, NDUFA3,
CXCL12, HCP5, SERPINB3, CTBP2, CRIP2, FEZ1, DUT, GPM6B, GZMA, SEPHS1, FOLR2, IL33, TSPAN12, P2RY14, RBM47, CASP8, CDK1, SNTB1, CD320, ARID1A, IFT25, CD52, SLC26A2, HOXB2, TXN,
IL17RB, CLEC11A, MT1G, DSG1, ARL5A, TRAF3IP2, GNAO1, C4BPA, SUV39H1, ADAMDEC1, AHR, CA2, TLR4, RGL1, TARP, AHNAK2, DSC1, DPYD, RECQL, MERTK, IRAK3, MAFB, HP, TIMM9, NCAPD3,
TXNDC9, ITGB3BP, SCAND1, KLK7, CEP55, SPC25, GRIA2, SLC2A5, SERPING1, EIF1AY, NDRG2, FADS1, CALML4, CYP2J2, B3GNT2, ADGRL2, RAPSN, GSTA4, HMGCR, NBEAL2, CRYZ, ANAPC15, GTPBP8, NKG7, ME2

Decreased expression (249):
PEG10, XIC, GNAS, DHRS2, HMG20B, G0S2, CD55, POLR2D, KRT18, HK2, MAGEA3, PLAAT3, EFHD1, TM4SF1, GOLGA8A, AREG, CTSZ, ATP9A, FABP4, BAMBI, NR4A2, SCGB2A2, KRT81, ATF3, ADM,
WARS1, MX1, AZGP1, TLK2, GALNT7, HSPA1A, SIK1, BHLHE41, LGALS3BP, SPOCK1, JCHAIN, TFF1, RGCC, ASS1, SCUBE2, SGCE, DNAJC12, ABHD4, GAPDH, MFSD12, IGF2R, ADIPOQ, LEF1, ENPP1, LAMB1,
IGLL1, NEDD9, GUSBP3, FN1, CTSA, LYZ, CSAD, CXCL2, MTCL1, PFDN2, TBX3, ADGRG6, MYH10, TNFRSF21, CXCR4, NR4A1, EIF5B, CDKN1C, MCAM, SFRP1, RRBP1, PLCB4, COL4A5, TPP1, NUDT9,
MAP7, CHAC1, SOBP, KRT19, DKK1, BACH2, PLIN1, APOD, DSP, UBAP2, PDE3B, CRYAB, ESF1, CEBPA, CASD1, PMP22, WIPI1, TESK1, CROCCP2, CRISP3, GOLGB1, NVL, ITGA6, PPFIA1, GDF15,
COMP, SLC7A5, EIF2S3, MICAL2, SEMA3B, MMP13, GPC3, COL4A6, SV2B, TTC3, TTC39A, ANKRD17, NID2, VTCN1, SLC12A2, DNAJA1, GABRE, PIP, SOX9, CCNI, IGSF3, PABPC4, PSMF1, PPARG, PTPRD,
ST6GALNAC2, CCN2, SVIL, A2M, COL2A1, MKNK2, CASP9, RAB21, PKD1P1, AKR1B10, BAG1, ASPH, CLCN4, MAN2A1, NXN, SLC2A10, CERK, SELE, IL6, DIP2C, TIMM22, ARMCX6, COQ8A, FLII, COBLL1,
IFRD1, ABCF1, CCDC86, USP47, MID1, AP3D1, LONP1, ANKRD11, MYOF, COL16A1, SLCO3A1, RNF128, IFI6, SEMA3C, CDV3, DVL3, CDIPT, MMP3, CUX1, ARHGEF2, CXCL8, SLC6A8, ODC1, IL11, GTF2H3,
MGP, FILIP1L, NRIP1, RFNG, SFRP4, ATF4, PRPF8, CKAP4, POLG2, DOCK9, SERPINB8, FOSB, IL24, GBP2, COPG1, GABARAPL1, SSX1, UBE2I, HSPH1, PXDC1, AOC3, SIRT3, CEMIP2, KANK1, ZW10,
MTUS1, C3, SLC16A6, ITPKB, ARL6IP1, COL4A2, RSAD2, GPX4, RGS1, DCSTAMP, CEP63, SOD2, IL1RN, CTSK, USP18, CSNK2A1, EIF4A2, AVPI1, OAS1, KRT20, SPINK4, IGHMBP2, FBP1, ZNF318, AQP3,
ATP5F1E, DDX17, OSBPL10, AEBP1, P4HA2, MIA, WDR26, CTSB, CEACAM1, MCM2, ESYT1, NPIPA1, KDM5B, HIRA, TOB1, CREG1, KLHL21, TRPA1, DDX27, FOXF1, SPINT2, SNRPD3, HNRNPH3, MAF

Gene list: POLB
polymerase (DNA directed), beta. The protein encoded by this gene is a DNA polymerase involved in base excision and repair, also called gap-filling DNA synthesis. The encoded protein, acting as a monomer, is normally found in the cytoplasm, but it translocates to the nucleus upon DNA damage. Several transcript variants of this gene exist, but the full-length nature of only one has been described to date. [provided by RefSeq, Sep 2011] (NCBI Entrez Gene Database, 5423)
Link: https://ncbi.nlm.nih.gov/gene/5423
